Organism: Homo sapiens
Source: Harmonizome dataset NIBR DRUG-seq U2OS MoA Box Gene Expression Profiles
Set type: drug perturbation
Association: gene-drug perturbation associations by differential expression of gene following drug perturbation
Measurement: gene expression by RNA-seq

Increased expression (49):
APRT, TMSB10, FAU, RPS27, ROMO1, RPL18A, MCM4, NDUFA11, TRMT112, S100A2, RPS29, C19orf33, RPLP1, RPLP2, RPS16, RPL38, MRPL14, PPDPF, RPL31, SNU13, SNRPD2, S100A6, GAPDH, NDUFA9, RPS7,
RPS21, CDC20, C5orf46, RPS13, EIF5AL1, MAGEB3, ATP5MF, KRT81, RPLP0, PSMD12, C20orf144, RPL18, ATOX1, RPS10, COX8A, RPL27, NDUFB10, RPS14, NDUFAF8, RPL37A, RPS25, PABPC1, ATP5F1E, PSMB3

Decreased expression (8):
- RPL11 (ribosomal protein L11)
- PKM (pyruvate kinase M1/2)
- DHRS2 (dehydrogenase/reductase 2)
- SLC41A1 (solute carrier family 41 member 1)
- MCM3 (minichromosome maintenance complex component 3)
- TRAPPC1 (trafficking protein particle complex subunit 1)
- MAGED1 (MAGE family member D1)
- BCAP31 (B cell receptor associated protein 31)

Set: BC-34-IH52_0.1uM
Dose=0.1uM, Bromodomain inhibitor-9, bET inhibitor BD1 selective targeting BRD4 (Novartis, 118695109)
Link: https://pubchem.ncbi.nlm.nih.gov/compound/118695109
